# Vorinostat-Resistant Hct116 Vorinostat-Resistance Candidate GSE56788 12

Organism: Homo sapiens
Source: Enrichr library RNAseq Automatic GEO Signatures Human
Set type: genes differentially expressed between conditions of a GEO RNA-seq study

Up-regulated or higher (250):
AGO3, PFN2, MAPK6, ATXN1, HOXA10, PITRM1, ADGRG5, ITGA2, DCP2, PLEK2, PITPNA, LSS, ZC3HAV1L, RBSN, ZBTB5, PGM2L1, PPIAP22, ADIPOR2, GSTZ1, MATR3, KPNA5, S100A10, AP1S1, KIF5A, PDK1,
PACS2, NEMP1, SPPL2A, ATG16L1, GTF2A1, SEC23A, KMT5A, TMEM41B, RALY, AKT1S1, PKIB, KIF23, ACAP3, RP11-73M18.2, ITGB1, RTCA, RB1, CPEB3, BRK1, DCLK1, C2CD2, NT5E, B4GALT6, GPR137, H3-3B,
ANLN, XPR1, LRRC8A, FAM111A, ATAD2, RPN2, EXOC5, HOXA9, CFL2, ELK4, PPM1D, SFMBT1, DENND5A, ZNF678, BMAL2, TMEM245, ITPRIP, YOD1, AC004381.6, RANBP6, PIGT, FNIP1, RNFT1, CAP2, IMPDH1,
OXSR1, PTBP2, OTUD4, SLC2A3, RELCH, KCNQ2, GBA1, TMEM237, PABIR3, MOB4, TPGS2, AC013461.1, GPCPD1, SYNJ1, VTI1A, FSD1L, RBMXL1, NHLRC3, PBX3, HIPK1, PIK3CB, LPCAT3, ZDHHC2, DAZAP1, SHCBP1,
PSMD2, SLC29A2, BUD23, MTUS1, CCNF, BTBD1, TNFRSF10B, RAB23, TUBBP1, BRWD1, YBX3, RAB3B, GAS6, UBE2E3, ALG13, EXOSC6, AJM1, HIF1AN, H1-2, AP2B1, CPOX, ITSN2, KBTBD2, BCL2L12, TBC1D3L,
CEP97, UBQLN4, TMEM60, UHMK1, GPAT2, HMGA2, CASP7, SCML2, MORF4L1, B2M, PAK1, GPR63, KPNA2, JAG1, MAPRE1, VPS36, PCSK7, DPAGT1, BAK1, SATB2, PAN2, ABHD17C, LIMA1, CAMK1, NEDD4,
TET1, PANK3, PPP1R12B, EIF5A2, SLC4A7, FNIP2, CDKN1A, ARMH3, PTPN21, LAMA2, SMIM13, FBXO41, USP46, BTG2, NRBP1, P2RY11, LIMK1, PHTF2, STMN1, NAGK, ARL6IP1, ZFYVE26, TBC1D19, ANKRD46, ANK2,
UBE4A, PICALM, CNPPD1, RAD51AP1, OSTM1, CTSA, ABHD16A, ATP6V0A1, VAMP2, RTN4, RIC1, SVIP, SLC25A13, ZACN, SPATS2L, OXCT1, TMEM106C, TTLL7, EFR3A, CYB561D1, ACADM, GALNT5, FHIP2A, ACTR1B, DNMT3B,
TMEM167A, WSB1, NPHP3, ATP5MC1, KLC1, FKBP1A, CCDC88A, ATAD2B, LBR, E2F2, LEPROT, TPRG1L, FKBP3, BTG3, RBP1, HEXA, FAM135A, SLC25A24, CDCA3, RUBCN, DEPDC1, IKBKB, CNOT6L, SLC22A5, SETD7,
CLCN6, NCAPG, REEP5, FAM111B, FYCO1, TSPYL4, MAGEB1, ITGAV, PHLPP2, CDK5RAP3, PRKACA, HIPK3, TIMM10B, ANP32E, CALM2, DICER1, MTMR6, AURKB, JPT1, SLC35A4, KAT2B, MAPK8, TNKS2, ZNF512, EREG

Down-regulated or lower (250):
PYGB, CREG1, KLK7, GSDME, PDSS2, NADK, MVP, HBE1, AHCY, FKTN, THSD4, ELK3, NME1-NME2, GMPR2, MRPL10, HERC4, PLD2, FLOT1, HINT1, MTHFD2, SLC39A10, DDAH2, BCKDK, RRAGC, ZKSCAN1,
FAM89A, PTPRF, SUCLG2, SMARCA5, COQ8A, WWC2, SYT7, CHMP2A, STYXL1, TRIM69, CAPZA1, ACSS2, BCORL1, GMCL1, ISCU, FAM131A, RARG, MYO19, TGM2, RCC2, PIK3AP1, RUVBL1, PGRMC2, TRMT11, TMED9,
AIF1L, EML3, LZTFL1, PMP22, RPL28, DHX33, KIF3B, NEBL, ZHX1, SEPTIN7, TMED10, TSPAN5, MAT2B, CALD1, MAPK12, SUSD2, MICB, MXRA7, DMAC2, MLEC, C2CD5, ETNK2, CPSF2, ERRFI1, FBL,
GCAT, EEIG2, TNFAIP2, ANO1, KRT18, ZNF395, TM9SF4, LMAN2, KAT14, INVS, SLC30A9, NUDT16L1, BOD1, BLVRA, G6PD, SPTLC2, PRF1, MOGS, LONRF1, NSFL1C, VANGL1, SIAE, NDRG3, ZNF704, ERI1,
CYB561A3, IDS, ALDH1A3, CPT1A, ORAI2, STXBP5, PISD, TRIM4, YWHAB, NUDT3, FKBP14, KYAT3, MAGT1, JADE2, MYADM, SLC39A11, WWOX, GALE, CBX6, TM4SF18, SRXN1, TPD52, SMC5, PLAU, FBXO2,
SEMA6B, NAT10, AZIN1, RPIA, C1orf226, SHC1, FCF1, PTBP1, FLNB, NQO1, TULP3, ELK1, UNC45A, STIM1, TMEM164, CMTM3, FAM220A, RMI2, MED23, TACC2, LCN2, ATP9A, FBXO44, SHTN1, TOX4,
CD44, VTI1B, WASF2, IGFBP6, ZFYVE16, OMA1, EHBP1L1, ISY1, SLC25A6, ACAT1, ZNF581, FTL, HMGA1, TNNC1, EPN1, PTGR2, SDHB, ATP2B4, STK3, HYAL2, PRPF8, SLC25A10, RP11-159J3.1, KIAA1671, ZBTB41,
DNM2, ZCCHC7, IFITM3, FGF19, DHRS3, SLC24A1, ZBTB39, BCL2L1, DKK1, KLHL12, EEF1AKMT2, GTF3C5, COQ5, TRUB1, NSMCE1, PTK2, NPC2, FSTL1, TXNRD3, WARS1, RUSF1, THOC6, YEATS4, EARS2, TCTN1,
RACK1, HCFC1R1, CRLF3, IMPA1, VEZF1, HARS2, HKDC1, ARF6, SLC25A32, RNASEH1, PNPLA6, UNC13D, CTDSP2, WRN, CEPT1, NME3, S100A14, GINM1, TXNRD1, RAC3, MAN2A1, SNRK, HNRNPUL1, NOL3, DNAJC8,
NDUFA7, AKR1B1, SLC1A3, SLC12A2, RAB26, PRUNE1, CRABP2, S100A4, THOC2, TCEA1, CRTC3, TSPAN33, MYO18A, ANKS1A, SNAP23, MDK, CDC27, ICE2, PCK2, MLST8, LPGAT1, TAX1BP1, TRIB2, ME1, CYP24A1

Study: GSE56788
